Organism: Homo sapiens
Source: Enrichr library LINCS L1000 Chem Pert
Set type: genes differentially expressed after treatment with a drug or compound
Resource: https://clue.io/

Up-regulated or higher (17):
SKP1, BIN3, DPYD, BBS4, SNAP25, DDX60, PODNL1, CTDP1, TIMM22, GPATCH8, ADAM18, EIF2B3, CCHCR1, RSU1, HNRNPL, GM2A, CNPPD1

Down-regulated or lower (7):
- PDE4DIP (phosphodiesterase 4D interacting protein)
- HBB (hemoglobin subunit beta)
- BEX4 (brain expressed X-linked 4)
- PPP1R14B (protein phosphatase 1 regulatory inhibitor subunit 14B)
- GOLGA2 (golgin A2)
- AMDHD2 (amidohydrolase domain containing 2)
- NOS3 (nitric oxide synthase 3)

Gene list: CPC008 HT29 6H-kuc104256 kuc104256n-10.0
